Organism: Homo sapiens
Source: Enrichr library LINCS L1000 Chem Pert
Set type: genes differentially expressed after treatment with a drug or compound
Resource: https://clue.io/

Up-regulated or higher (15):
- ALCAM (activated leukocyte cell adhesion molecule)
- TSPAN8 (tetraspanin 8)
- IFITM1 (interferon induced transmembrane protein 1)
- PDGFRA (platelet derived growth factor receptor alpha)
- DNAJC12 (DnaJ heat shock protein family (Hsp40) member C12)
- FHL1 (four and a half LIM domains 1)
- PDLIM5 (PDZ and LIM domain 5)
- WIF1 (Wnt inhibitory factor 1)
- NDRG1 (N-myc downstream regulated 1)
- PLEKHB1 (pleckstrin homology domain containing B1)
- SERPINE2 (serpin family E member 2)
- MMP9 (matrix metallopeptidase 9)
- TXNIP (thioredoxin interacting protein)
- HACD1 (3-hydroxyacyl-CoA dehydratase 1)
- AHSG (alpha 2-HS glycoprotein)

Down-regulated or lower (40):
- TFAP2A (transcription factor AP-2 alpha)
- AHR (aryl hydrocarbon receptor)
- MAT2A (methionine adenosyltransferase 2A)
- CCNA2 (cyclin A2)
- FOSL1 (FOS like 1, AP-1 transcription factor subunit)
- DNAJB1 (DnaJ heat shock protein family (Hsp40) member B1)
- MYC (MYC proto-oncogene, bHLH transcription factor)
- EREG (epiregulin)
- IER3 (immediate early response 3)
- MCL1 (MCL1 apoptosis regulator, BCL2 family member)
- DDIT4 (DNA damage inducible transcript 4)
- HMOX1 (heme oxygenase 1)
- SMAD1 (SMAD family member 1)
- ALDH1A1 (aldehyde dehydrogenase 1 family member A1)
- HES1 (hes family bHLH transcription factor 1)
- TIPARP (TCDD inducible poly(ADP-ribose) polymerase)
- PLK2 (polo like kinase 2)
- GATA3 (GATA binding protein 3)
- IGF1R (insulin like growth factor 1 receptor)
- NR4A3 (nuclear receptor subfamily 4 group A member 3)
- ANXA1 (annexin A1)
- FZD7 (frizzled class receptor 7)
- DUSP4 (dual specificity phosphatase 4)
- HOPX (HOP homeobox)
- GPRC5A (G protein-coupled receptor class C group 5 member A)
- SDC4 (syndecan 4)
- NQO1 (NAD(P)H quinone dehydrogenase 1)
- SOCS6 (suppressor of cytokine signaling 6)
- AKR1B10 (aldo-keto reductase family 1 member B10)
- SLC7A11 (solute carrier family 7 member 11)
- TNFAIP2 (TNF alpha induced protein 2)
- CCNF (cyclin F)
- PI3 (peptidase inhibitor 3)
- HOXA5 (homeobox A5)
- CBR3 (carbonyl reductase 3)
- EIF5 (eukaryotic translation initiation factor 5)
- SERPINB5 (serpin family B member 5)
- ALDH3A1 (aldehyde dehydrogenase 3 family member A1)
- PPIF (peptidylprolyl isomerase F)
- HSPA6 (heat shock protein family A (Hsp70) member 6)

Gene list: LJP005 BT20 3H-mitoxantrone-3.33
